Organism: Rattus norvegicus
Source: Enrichr library DrugMatrix
Set type: genes differentially expressed in rat or human cells and tissues after a compound
Resource: https://ntp.niehs.nih.gov/drugmatrix/

Up-regulated or higher (322):
Aadat, Aasdhppt, Acaa1b, Acaa2, Acly, Acp3, Acsl4, Acsl5, Acta2, Adsl, Adtrp, Auh, Agt, Aifm1, Ak2, Akap4, Akr1a1, Akr1c14, Akr1d1, Akr7a3, Alas1, Aldh3a2, Aldh6a1, Amfr, Anapc5,
Ang, Ankrd13c, Apcs, Apoa5, Asgr1, Atp5f1a, Atp5f1c, Atp5mc1, Atp5mf, Atp5po, Bcap31, Bckdhb, Bkgd, C1s, C2, C3, C4bpa, C4bpb, C5h1orf210, Capn6, Cavin3, Ccl22, Ccl6, Cct2, Cd302,
Cept1, Ces1c, Ces1e, CES5, Cfi, Chchd3, Chpt1, Churc1, Clpx, Clta, Cmbl, Comt, Coq5, Cox7b, Cp, Creg1, Creld2, Crot, Ctbs, Cth, Ctsc, Cycs, Cyp1a2, Cyp2c22, Cyp2c6,
Cyp2e1, Cyp3a18, Cyp3a23-3a1, Cyp4f6, Cyp51, Dars1, Decr1, Dnaja2, Dnajc3, Dstn, Dusp11, Dync1i2, Ebp, Ebpl, Echdc1, Eci3, Eef1b2, Eef1g, Eif2s2, Eif3h, Enc1, Enpp3, Ephx1, Erlin1, Etfb,
Exosc4, Fabp1, Fabp2, Fabp7, Fam162a, Farsb, Fbp1, Fbxo22, Fetub, Fgb, Fh, Fmo5, G3bp2, Gars1, Gch1, Gck, Gclc, Gclm, Gdi2, Glrx3, Glyatl2, Gne, Grhpr, Grpel1, Gsr,
Gsta2, Gstm1, Gsta3, Gstt3, Hadhb, Havcr1, Herpud1, Hibadh, Hikeshi, Hmbs, Hmgb1, Hmgn1, Hnrnpk, Hsd17b10, Hsd17b12, Hsd17b6, HSD3B, Hspa5, Hspa8, Hspe1, Icam1, Idi1, Ifrd1, Immt, Insig2, Itgb1,
Kdelr2, Lamp2, Lamtor2, Lcat, Ldhal1, Lgals8, Lipc, LOC685548, Lrpprc, Magt1, Mal2, Manf, Mbl1, Mdh2, Me1, Mfsd2a, Mgmt, Mif, Mrpl27, Mrpl45, Mrps27, Mrps28, Mrps30, Mrps35, Mrps7,
Mst1, Mtor, Myc, Ndfip1, Ndufs2, Ndufs6, Ndufv2, Ninj1, Nipsnap3a, Nit2, Nob1, Nop10, Npm1, Nqo1, Nr0b2, Nr1h3, Nt5e, Nudt4, Orm1, P4hb, Pacc1, Paics, Parp16, Pcbp1, Pcca,
Pdcd2, Pdia3, Pdia4, Pdpk1, Pfdn2, Pfdn5, Pfkfb1, Pgk1, Pgrmc1, Pianp, Pitpnb, Plau, Pls3, Pon2, Ppp1ca, Prdx1, Prelid1, Proc, Psat1, Psma1, Psma4, Psmb4, Psmd2, Psmd6, Psme2,
Pth2r, Pts, Qki, Rack1, Rad23b, Ran, Rdh16, Retsat, Rfk, RGD1309362, Rida, Rnaset2, Rnf130, Rnf139, Rpl18, Rpl23, Rpl29, Rpl32, Rpl35a, Rpl6, Rps10, Rps11, Rps17, Rps19, Rps20,
Rps3a, Rps5, Rps7-ps20, Rps8, Rpsa, Sap18, Sc5d, Scp2, Sdf4, Sec11a, Selenof, Sephs2, Serpina3m, Sigmar1, Slc22a1, Slc25a3, Slc3a2, Slc6a13, Slco1a1, Smpdl3a, Snrnp25, Snrpb, Snrpel1, Snw1, Sod1,
Sod2, Spp2, Srd5a2, Ssr2, Ssr3, Stard10, Suclg1, SULT1C1, Sult1e1, Swi5, Tarbp2, Tars1, Tgoln2, Timm13, Timm23, Timm8a1, Tm4sf4, Tm9sf2, Tmed2, Tmed9, Tmem135, Tmem147, Tmem150a, Tmem205, Tomm20,
Tpsb2, Tpt1, Tsku, Tspan31, Ubqln1, Ugdh, Ugp2, UGT1A6, Ugt2b15, Uqcrh, Vdac3, Vmp1, Vtn, Wbp1l, Yars1, Ybx1, Ybx3, Ywhae, Zc3h15-ps3, Zfp354a, Zfp638

Down-regulated or lower (278):
Abca8a Abcb11 Abcc6 Abhd14b Acadm Acox1 Acox2 Actl6a Adh1c Adipor2 Adora3 Agxt2 Ahcy Amacr Anpep Apoa1 Apoa2 Apoe Arap1 Arf5 Asgr2 Asic3 Aspg Tat Atp5mc2
Atp5mc3 Atp6v0b Azgp1 Baat Babam2 Banf1 Bri3 Bsg Btbd2 Btg2 C13h1orf115 C18h18orf32 C1qc C9 Ca3 Canx Capn15 Cd74 Cdo1 Chst10 Cisd1 Clk4 Clp1 Clu Cnpy3
Col18a1 Cops4 Cops9 Cox14 Cpa1 Cpb2 Csrp1 Cstb Ctdsp1 Cxcl9 Cxxc5 Cyp2c11 Cyp2f4 Dapk1 Dcxr Ddc Ddx6 Dgat2 Dhrs1 Dhtkd1 Dlc1 Dnase1l3 Dpp4 Dpyd Dpys
Dusp2 Echdc2 Egfr Eif4e2 Eif5 Emc3 Ethe1 F5 Faap24 Fads1 Fasn Fbxw5 Fcna Flna Ftcd Fth1 Furin G0s2 G6pc1 Gamt Gckr Gda Ghdc Gldc Glod5
Glul Gnmt Gpat4 Gusb Haao Hacl1 Hao2 Helz2 Hexa Hmg20b Hmga2 Hp Hpn Hrg Hsd17b2 Iah1 Ibsp Inhbe Isca2 Itih3 Jagn1 Katnbl1 Kcna2 Kdelr1 Kgd4
Khk Pnp Kmo Kmt2b Lage3 Lamp1 Lamtor1 Ldha Lman1 LOC100125365 Lrp1 Lrp6 Macrod1 Mag Map2k5 Mat2b Mcee Med1 Mgat3 Mgat4b Mgst1 Micos10 Mlycd Mmp2 Mpp1
Mrfap1 Mrpl28 Mrps5 Msrb1 Mtarc1 Mtarc2 Myh9 Napa Naxd Naxe Ncln Ndufa3 Ndufa5 Ndufb11 Ndufb5 Nedd4 Nedd8 Nipsnap1 Nlgn2 Nme3 Notch2 Npc2 Osgin1 Pabir1 Papss2
Pccb Pecr Pemt Perp Pfdn1 Pgap6 Phb2 Phlda3 Phpt1 Pigr Pklr Plaat3 Plbd2 Plcg1 Plg Plpp3 Pmvk Polr2i Pon1 Popdc2 Ppp1r3c Prg2 Prodh2 Psmb10 Psmb3
Psmd3 Psme1 Psmg1 Pttg1ip Pyroxd2 Rab11a Rarres2 Rbm8a Rbp1 RGD1561181 RGD1565157 Rmnd5a Rnase4 Rpl10 Rpl39 Rps15 Rps6 Rrp7a RT1-Da S100a9 Sars1 Scn4a Sdhb Sds Selenbp1
Selenop Serpina10 Serpina3n Serpind1 Serping1 Sert1 Shmt2 Slc19a2 Slc22a18 Slc22a7 Slc25a25 Slc37a4 Slc38a2 Slc38a3 Slc39a8 Slco2b1 Slpi Smad5 Smpd1 Snx3 Sparc Sptbn1 Srd5a1 Srsf11 Stac3
Stat2 Stat3 Stmp1 Sult1a1 Sult2a1 Sumo3 Tacr1 Tln1 Tmem14c Tmem176a Tmem256 Tst Txn1 Tyrobp Ube2b Ube2l6 Upb1 Urah Urod Uso1 Usp18 Usp5 Vkorc1 Vps51 Wbp2
Wfdc2 Xylb Zfp36l1

Gene set: Amlodipine-19 mg/kg in Corn Oil-Rat-Liver-5d
